Set: interleukin-10_human_PBMC_GSE59184_ligand:142
Species: Homo sapiens
Database: Enrichr library Ligand Perturbations from GEO
Study: GSE59184
Set type: genes differentially expressed after treatment with a ligand
Resource: http://www.ncbi.nlm.nih.gov/geo/

Up-regulated or higher (324):
H2AC6, SLC2A14, TIFA, LOC100510697, TM2D2, TNIP2, TSEN34, GALNT2, ADAM9, CFL1, DNAJB11, CRELD2, CTSC, PTX3, STX12, MXD1, VASP, SLC16A10, IER2, IFITM3, DDAH2, PLSCR1, NARF, CNEP1R1, ZFP36,
CD163, CD14, LOC285957, HLX, EHD1, CYSTM1, FNIP2, RHOG, GLUL, CLIC1, CEMIP2, NABP1, FFAR2, LITAF, CARM1, HSPA1A, IDI1, ATP13A3, CHCHD7, TUBA1A, SPP1, LRG1, LILRA1, SGK1, IFI16,
CTSV, OPHN1, FYB1, LDHA, CAP1, ABHD17C, DDIT4, EGR1, RALA, BACH1, CCL2, IL21R, ABL2, HAMP, SPCS2P4, FABP5, C3AR1, GNAI3, FCGR1CP, SERPINB1, ADM, MYO1G, TMEM167A, PFKFB3, PDIA4,
VEGFA, GLIPR2, MS4A4A, ENPP2, FCGR2B, CKLF, PDGFA, IL4R, LY96, CTSL, LAP3, LGMN, BASP1, CEBPB, TYMP, PTTG1IP, LILRB1, MGAT4A, PIM1, CREM, ARRDC4, PLIN3, CHSY1, AIF1, VMP1,
DUSP3, LIMK2, OLFML2B, EFHD2, SDF2L1, RAB24, CTSLP8, MAFB, FCGR1BP, IFITM2, HPGD, SH3PXD2B, PTPRC, HSPA1B, RAC2, TBC1D14, SLC1A3, TMBIM1, GNA15, VAV1, GK, LILRA3, UBE2J1, SMPDL3A, KLF6,
SOCS3, ARNT2, BCL6, GPR84, SH3GLB1, LDLRAD3, VCAN, BCL3, NPC2, PIK3AP1, UCP2, GNB2, CTSB, UGCG, RASA2, PLP2, ADAP2, HMOX1, RBMS1, CYBC1, MARCHF2, SRGAP2C, PITPNA, TNFAIP8, GLRX,
EGR3, MAP3K20, SERPINA1, IFITM1, MKNK1, TLNRD1, IL1RN, FAM20A, TUBA1C, CEBPD, FLVCR2, NFKBIZ, NIBAN1, TNFRSF1A, SERPINB9, CD274, HCK, UPP1, ADGRE2, MYD88, TIMP1, MARCO, MALAT1, IRF7, LILRB2,
MBOAT7, METRNL, MAGT1, F13A1, GADD45B, FCER1G, SMIM3, MARCHF1, TGFBI, LYN, SNORD89, ST20, CCR1, FCGR2A, FCGR3B, LINC01002, GCA, TNFRSF1B, DSE, TUBB2A, TMEM176A, PROK2, IL1B, H3-3B, HSPA5,
AGFG1, MAP3K1, RAB31, PYGL, FKBP5, ANKS1A, PGS1, FCGR2C, S100A9, PPBP, LMNB1, MTCH1, HEG1, HEXB, FPR1, TRIP10, PRELID1, GLA, LRRC25, PDIA6, MFF, CD36, KCNN4, B4GALT5, LILRA5,
PCBP1, FPR2, APP, SH3BGRL, LILRA2, GPR137B, H3P6, CNN2, TUBA3C, PKIB, CEMIP, TLR1, TRIB1, LILRB3, RASSF4, MANF, HS3ST1, SDC2, SMCO4, ARHGAP9, LILRA6, TLR8, LAIR1, RUBCNL, LOC731424,
CD47, CX3CR1, BCL2A1, ACTN1, NAMPT, SLC2A3, CD93, CD55, LOC100510692, HYOU1, CCR5, CCL8, IER3, OSTF1, CD59, HIF1A, IL10RB, UBE2D1, LINC01094, TNIP3, ARF3, IL10, STAT3, MIR21, BATF,
KLF10, PTPN2, P2RY6, GOLPH3, CSRNP1, RGL1, TLR7, SCO2, POTEKP, CASP4, CD63, CRYBG1, TREM1, GK3, SLAMF1, AQP9, ACSL1, TIGAR, RNF149, INAFM2, OTUD1, SECTM1, APCDD1, CASP5, PIM3,
SEMA4B, DRAM1, TUBA1B, EMP1, ADGRE1, HSP90B1, H2AC19, SASH3, SBNO2, STING1, SLA, HCAR3, CYTH4, CALR, JUNB, GNG10, IL7R, SLCO4A1, CD44, FCGR3A, MCEMP1, TXNIP, RIN2, MVP

Down-regulated or lower (276):
ACVR2A, ADA, ADA2, ADAR, ADI1, AHR, AHRR, ALDH2, ANP32B, ANXA1, ANXA5, AP1S2, ARHGDIB, ARL4C, ATP2B1, ATP5MK, BID, BTF3, BTG1, C1orf122, CA2, CALM2, CAPN2, CARD16, CASP1,
CCL3, CCL4, CCT2, CD52, CD83, CD9, CEP170, CFP, CHCHD2, CLEC5A, COXFA4L3, CPNE2, CREG1, CSTA, CTSS, CXCL10, CXCL3, CXCL5, CXCL8, CXCR4, CYB561A3, CYBB, DAPK1, DDX21, DHRS9,
EEF1B2, EEF1G, EEF2, EIF3CL, EIF3E, EIF3H, EIF3L, EIF4A1, EIF5A, EPB41L3, EREG, ERH, EVI2A, EVI2B, FAM107B, FAU, FBL, FCN1, FGL2, FN1, FPR3, FUCA1, GABARAPL3, GAPT, GBP1,
GCH1, GCLC, GLIPR1, GNA12, GPX1, GPX4, GSAP, GSTP1, HIGD2A, HLA-DMB, HMGN2, HNRNPA1, HTRA1, IGSF6, IL10RA, IL1R2, INSIG1, IRF1, IRF2BP2, ISG15, ITGAE, ITGAL, KARS1, KCTD12, KMO,
LOC100288617, LOC285628, LPXN, LRRK2, LSP1, LTA4H, LYSMD2, LYZ, MAN2B1, MAPK6, MARCKSL1, MIR1244-3, MMP9, MPEG1, MRPL3, MRPS24, MS4A14, MS4A7, MSC, NACA, NACA4P, NAP1L1, NARS1, NCF1, NCF1C,
NCF2, NCOA4, NDUFA12, NDUFAB1, NFKB1, NFXL1, NHP2, NINJ1, NME1-NME2, NPM1, NSA2, NUCLEOLIN, OGFRL1, OLIG1, OLR1, PABPC3, PABPC4, PARK7, PFDN5, PID1, PILRA, PLA2G7, POLR2E, PPIA, PPP1CC,
PSAP, PSMA1, PSMA4, PSMA6, PSMC5, PSME1, PSME2, PSMG2, PTGES3, PTGFRN, PTMA, PTMAP5, RAB7B, RACK1, RASSF2, RCC2, RGCC, RGS2, RNASE6, RPL10A, RPL11, RPL12, RPL13, RPL13A, RPL13AP6,
RPL14, RPL15, RPL17, RPL18, RPL18AP3, RPL19, RPL21, RPL22, RPL23A, RPL24, RPL26, RPL27, RPL27A, RPL29, RPL3, RPL30, RPL32, RPL34, RPL35, RPL36, RPL36A, RPL39, RPL4, RPL41, RPL5,
RPL6, RPL7, RPL7A, RPL8, RPL9, RPLP0, RPLP0P6, RPS11, RPS12, RPS13, RPS14P3, RPS15, RPS17, RPS18, RPS19, RPS2, RPS20, RPS21, RPS23, RPS24, RPS25, RPS26, RPS29, RPS3, RPS3A,
RPS4X, RPS5, RPS6, RPS7, RPS8, RPSA, RTN1, SERINC5, SERPINB2, SET, SGK3, SH2B3, SH3BGRL3, SLC16A6, SLC25A5, SLC25A6, SLC2A6, SLC38A2, SLC7A11, SLIRP, SNHG6, SNRPD2, SNRPD3, SNRPG, SORL1,
SPCS1, SQOR, STARD7, STAT1, THBS1, TIPARP, TMA7, TMEM123, TMEM138, TMEM230, TMSB10, TMSB4X, TNFAIP3, TNFAIP6, TOMM6, TPST1, TRPS1, TYROBP, UBA2, UBE2L6, VRK2, YBX1, ZFP36L2, ZNF217, ZNF706,
ZNG1A
